# CPC006 HT29 24H-lde225 (nvp-lde225)-10.0

Organism: Homo sapiens
Source: Enrichr library LINCS L1000 Chem Pert
Set type: genes differentially expressed after treatment with a drug or compound
Resource: https://clue.io/

Up-regulated or higher (59):
PCBD1 COPS7B DNAJB2 CD4 NRXN2 SHTN1 AASS TBC1D1 KDM4A CEP68 CEP76 DNMT1 RTN3 ZWILCH IKZF1 PDK3 IGHMBP2 FSD1 SOS2 ITGA2 PHKA1 ZWINT ALDOC MLEC RELB
FOXM1 KCND3 COPS8 ITSN1 DCAF11 SOX11 SYNRG ATOSB MIA2 SPDL1 CPD KBTBD11 ALOX5AP JAG2 IL16 TAPBPL GTPBP8 CRBN DHX9 ENSA USP15 REEP4 SFRP1 CLU NPEPL1
IGHM MPP3 IFT122 DYNLT3 GTF2H2B NPRL3 CYP2E1 PLCE1 IL27RA

Down-regulated or lower (37):
- ZNRF4 (zinc and ring finger 4)
- ATXN7L1 (ataxin 7 like 1)
- HHEX (hematopoietically expressed homeobox)
- PVRIG (PVR related immunoglobulin domain containing)
- BAHD1 (bromo adjacent homology domain containing 1)
- POLR1HASP (POLR1H antisense, pseudogene)
- DPYD (dihydropyrimidine dehydrogenase)
- ERBIN (erbb2 interacting protein)
- ZSCAN16 (zinc finger and SCAN domain containing 16)
- HCG4B (HLA complex group 4B)
- ZPBP (zona pellucida binding protein)
- ZNHIT1 (zinc finger HIT-type containing 1)
- ZP2 (zona pellucida glycoprotein 2)
- WDR26 (WD repeat domain 26)
- RETREG2 (reticulophagy regulator family member 2)
- ZYX (zyxin)
- CMPK1 (cytidine/uridine monophosphate kinase 1)
- ZZEF1 (zinc finger ZZ-type and EF-hand domain containing 1)
- DRAM1 (DNA damage regulated autophagy modulator 1)
- NTRK2 (neurotrophic receptor tyrosine kinase 2)
- CRY2 (cryptochrome circadian regulator 2)
- ZNF84 (zinc finger protein 84)
- ZSCAN12 (zinc finger and SCAN domain containing 12)
- DSCR4 (Down syndrome critical region 4)
- PSMC6 (proteasome 26S subunit, ATPase 6)
- COL8A1 (collagen type VIII alpha 1 chain)
- PPP1R17 (protein phosphatase 1 regulatory subunit 17)
- ZNF839 (zinc finger protein 839)
- ADGRB1 (adhesion G protein-coupled receptor B1)
- PRB1 (proline rich protein BstNI subfamily 1)
- DHRS2 (dehydrogenase/reductase 2)
- CPS1-IT1 (CPS1 intronic transcript 1)
- ZRSR2 (zinc finger CCCH-type, RNA binding motif and serine/arginine rich 2)
- DOK4 (docking protein 4)
- CGREF1 (cell growth regulator with EF-hand domain 1)
- ZNF93 (zinc finger protein 93)
- CACNB1 (calcium voltage-gated channel auxiliary subunit beta 1)
